CRCGN011_HEPG2_24H:L18
Homo sapiens, Harmonizome dataset Carcinogenome Chemical Perturbation Carcinogenicity Signatures

4-nitro-o-phenylenediamine 1.25 um perturbation at 24 h in HEPG2 (Carcinogenome)

Set type: small molecule perturbation
Association: gene-small molecule perturbation associations by differential expression of gene following small molecule perturbation
Measurement: gene expression by L1000 assay

Increased expression (28):
RPL39L CSK MLLT11 E2F2 UBQLN2 PPARG ABHD6 SMARCD2 ABHD4 STIMATE TXNRD1 TRIM16 JADE2 UGDH ATP11B SSBP2 NTHL1 ABCB6 LSM2 GPATCH8 DIPK1A PAK1IP1 TREM1 CPAP METRN
EZH2 ICAM3 ARPC5

Decreased expression (24):
- CNDP2 (carnosine dipeptidase 2)
- LDHD (lactate dehydrogenase D)
- ZDHHC6 (zDHHC palmitoyltransferase 6)
- MAP7 (microtubule associated protein 7)
- MRPS2 (mitochondrial ribosomal protein S2)
- ST6GALNAC2 (ST6 N-acetylgalactosaminide alpha-2,6-sialyltransferase 2)
- HMG20B (high mobility group 20B)
- GNAS (GNAS complex locus)
- WDR7 (WD repeat domain 7)
- GNA11 (G protein subunit alpha 11)
- IPO13 (importin 13)
- ATP6V1D (ATPase H+ transporting V1 subunit D)
- CTBP2 (C-terminal binding protein 2)
- ANAPC2 (anaphase promoting complex subunit 2)
- RAI14 (retinoic acid induced 14)
- AZGP1 (alpha-2-glycoprotein 1, zinc-binding)
- LRPAP1 (LDL receptor related protein associated protein 1)
- TOMM34 (translocase of outer mitochondrial membrane 34)
- GOLT1A (golgi transport 1A)
- ARMCX2 (armadillo repeat containing X-linked 2)
- CASP9 (caspase 9)
- FBXL7 (F-box and leucine rich repeat protein 7)
- COQ9 (coenzyme Q9)
- CCNH (cyclin H)
